Set: CC-04-YT10_0.01uM
Species: Homo sapiens
Database: Harmonizome dataset NIBR DRUG-seq U2OS MoA Box Gene Expression Profiles
Description: Dose=0.01uM (Novartis)
Set type: drug perturbation
Association: gene-drug perturbation associations by differential expression of gene following drug perturbation
Measurement: gene expression by RNA-seq

Increased expression (8):
PPDPF, CD300A, COPZ1, PGP, PHPT1, TNNT1, CDCA4, EIF5AL1

Decreased expression (21):
RHOB, PPIC, TIMM8A, HADHB, RPL11, ERLIN1, GNAI3, MON1B, SEC14L2, LYSMD4, OCIAD1, ZDHHC4, NOAZFP, RPS6, DPM1, RPS17, RRP1B, FXR1, RNF149, BEX2, USP32
